GRPR knockdown 96h HA1E
Homo sapiens, Enrichr library L1000 Kinase and GPCR Perturbations

Set type: genes differentially expressed after knockdown, knockout, mutation or overexpression of the named gene
Resource: https://clue.io/

Up-regulated or higher (300):
SLC7A4, SARDH, CDH8, MAP3K20, MXD3, CMKLR2, ARHGEF15, ATAT1, SSX5, RNF6, DCXR, HES2, RNF208, MBNL2, ATG10, FGF16, TRPC2, SLC1A2, ARHGAP6, ZNF205-AS1, TRIL, DOCK5, RPAIN, HDAC3, ASIC2,
SUPT5H, TRPV5, GLUD2, FAM76A, CRELD1, CFAP46, TRADD, TTC12, MAS1, KIAA0930, NUP155, TP53I11, ANKRD6, PMFBP1, MTMR10, RIMS2, KCNN1, ULK4, OBP2A, CCKAR, IQSEC1, XPO4, TRIM26, CRHR2, E2F1,
C2CD3, PSG11, TAF12, UBA6, ACTR1B, AMHR2, GIPR, PGR, SH3BP4, LINC01558, ZNF24, CETN1, VENTX, CARF, NR6A1, PLCG2, SYNPO2L, RANBP1, GUCY2F, RHBG, ZNF391, MYL12A, ZBTB40, ASH1L, ACTR8,
GEMIN7, KIF3B, POU4F3, EIPR1, LOC400084, RGS14, BLTP2, ZNF552, FOXJ1, FSCN2, DHDDS, RNASEL, HPS6, MOS, LUZP1, RAC1, ESR2, GREB1, OR10H3, PRR11, CACNA1S, SMIM14, FOXI1, ITIH3, NOX3,
POU2F1, CAV3, ARC, SLC5A5, PLA2G2E, PDE1C, UBQLN4, ZNF778, CRYBG2, CAPN10, HPS1, INSL6, XCR1, TAS2R1, PLEK, E2F2, FSTL4, SCN10A, TRDN, ZNF787, KCNK13, CDC40, PFKFB1, C11orf58, ACO2,
TRAPPC4, MGC2889, MAGEF1, SGSM3, SLC30A3, RAB17, TCAP, PAPOLB, DLGAP4, NBR2, SLC26A6, KNG1, ERC2-IT1, EGR4, PPBPP2, ALG13, ACHE, ZNF318, PTPRT, AVPR1B, IL13RA1, LCOR, ZFC3H1, SNTB1, CHAT,
SH2B3, NPY4R, TMPRSS6, RPL30, CLN6, POLR2H, TNNT3, ATP2B3, SYT13, POLDIP3, CCNP, NDOR1, LAGE3, STATH, MYBPH, ADAP1, MAPK4, TIAM2, CTNNA1, RNF38, PHKG1, SNW1, GPX5, OTUB2, USP9X,
ATP5PB, ESRRA, ALDH1L1, PDE7B, GOLGA5, SLC7A2, ME3, ZFTA, UFSP2, DIS3, RAX, HTR1F, TMPRSS2, IL23A, NUDT2, MB, CCNE2, EMX1, ZNRF4, NKIRAS2, SLC25A3, RPS3A, CA5BP1, ATP5PF, DRD5,
H3C7, EXOSC5, DCHS2, GPATCH2, ZNF354A, MTUS2, PTP4A1, PCNP, FDXR, COA7, ACTN2, MZF1, A4GNT, NCAPH2, CNOT8, ZFAND3, ASCL3, TXNL4B, MUC6, ETNPPL, MRPL41, STAR, MAP3K3, MYBPC2, PRB3,
CCDC87, RTF1, NCR1, RXFP3, SLC6A1, GRIN2C, MRM3, LTA, RBBP9, H3-4, TFIP11, ACSS3, COL4A4, ATP5F1A, OR11A1, CCDC198, CHRNA2, BARX2, SLC1A5, WRN, CHRND, MAML1, FLJ20712, TSPAN2, LMAN2,
FEZ2, FCGR1A, SPAG6, LMAN1, NIPBL, RPL7, SAYSD1, CD22, CALHM2, RPS6, CD52, RAB27A, SLC49A3, CCDC33, ZNF576, PLEKHH3, DRD2, LRRC23, ZNF528, ENGASE, THRB, MTRF1, TMEM143, MYO15A, WDR62,
GBX1, RRP12, PRKACG, ROCK2, CRACDL, APOA1, EDC4, COL14A1, CBX8, FADS3, TFDP3, SMAP1, CFL1, TMEM74B, GPSM3, SLC43A1, PDPK1, ARHGAP32, FOXH1, CCT8, FAM153A, ELL, LOC441204, OSBP, MACIR

Down-regulated or lower (300):
RANBP3, TPI1, ASMT, OR12D2, MED8, TRAFD1, ZMAT4, MED27, DNM2, EEF1AKMT2, CDKN2A, ATP5MC2, MXRA5, CREBBP, MTCL2, ELAVL2, PTGIS, CARD10, FAM149B1, PAXIP1, PREB, THTPA, PEMT, RGS1, KNL1,
DKKL1, CCNT1, TBC1D22B, FDPS, IL36RN, SLC67A2, CELA2A, KCNAB2, TLX1, ZAP70, ABHD18, EFCAB6, LARGE1, OLAH, IFNA6, NPY2R, IPO9, PCSK2, HRAS, CBLN1, ADCYAP1R1, VPS4A, TM2D1, SYCE1L, POU4F2,
MT2A, NRF1, LINC00115, AP4E1, TOP1, GEMIN4, LETMD1, RNF2, CKAP4, CLSTN3, SETD2, HRH4, YTHDC2, KPLCE, DCTN5, TSR2, ATP8B2, LINC00328, CPLANE1, PCF11, TCF7L1, ETV6, TRAPPC3, DGUOK, AAK1,
NUBPL, GNAO1, PSD4, CAMKMT, LINC00260, LOC100130741, NPC1L1, ICE1, ATG16L1, GPR176, NRIP2, ABCG4, RPL3, HS3ST3B1, LCN1, SLC33A1, GCLM, CHST10, PTTG3P, ALDH2, IKZF4, ATF7, HGSNAT, CMA1, FRMD4A,
FXN, NUDT7, RBM15B, HCG4, PTPN1, ZNF646, THAP9, BAZ2A, PPARG, MYO1B, KIF5C, KDM4D, ERGIC3, OR1F2P, MYT1L, FERRY3, CEP135, PMS1, FSCN3, CPLX2, KRT9, WDR11, POU5F1B, CDK13, CACNA2D1,
NIN, STAMBPL1, DVL3, FHL5, LHX5, SLC8A1, CASR, KRT3, CYP4F2, RAD51D, FOLH1, SLC9A5, PGAM2, PLP2, STRADA, RUSF1, EFS, HMGCR, PDE3A, CDC25A, SQSTM1, SFRP5, GLMN, KPNA5, SMC1A,
PINK1, KCNA4, MCF2L2, CCDC144A, USP49, TYMP, CORO7, NPHS1, SLC9A7, FGF3, PSMD11, MAGEB3, GAB1, EXD3, SLC12A8, WNT8B, NCF2, NR2C1, VASH2, SERPINF2, PHF8, PPT1, PPT2, SLC5A4, MAP1A,
TMEM222, WIPI2, PIM2, MLST8, KRR1, KRT37, TRPM3, COMMD9, N4BP2L1, BTNL3, CAMTA2, ATF7IP, ADAM17, AASDHPPT, HAMP, POLR1HASP, ADAMTSL3, ATP6V0D1, LIM2, HDGF, PNN, OR7E19P, NFS1, USP19, PHACTR4,
HSD17B3, ZNF492, FOXM1, NT5C, NYX, ARHGEF26, GFER, LOC646934, GFM1, POLR3F, LOC647070, SCLY, ACAP1, KIF1C, GGTLC2, FTH1P5, NME1, B4GALNT1, SNHG20, RDH8, NCDN, LOC79999, CHST8, RABIF, HERC3,
DNM1, ZWINT, TLCD3A, NEU2, LOC100506571, DICER1, GDAP1L1, CTRB2, AKIRIN2-AS1, EMID1, RPL27, USP5, NKTR, CRYGC, TEDAR, ALKBH4, SUPT7L, ZNF142, IDH3G, POLR2A, CTSW, TTTY2, ZNF292, NXN, OGG1,
NUP88, BHLHE41, CRYBB3, ARHGAP24, SPATA31C2, PLAAT4, MED31, METTL16, KIR2DL2, MST1, FNDC3A, RNF185, OR1F1, IFNB1, HMGB1, C6orf47, TAS2R16, SPINT3, NOL10, METTL18, REEP2, NCLN, PLK3, RUNX2, PCDHB13,
LZTS1, TNP1, PCYT1B, DDX31, TRGV5, SMG5, CHRNE, SLC11A2, OPRM1, POU3F1, TRPM2, SMIM7, VPS13A, SOD2, COX6A2, MTOR, RGS19, TBKBP1, MAGEB1, AP4S1, DCAF8, MROH9, ADAM20, PAIP1, CYLC2
